Gene set: BRD-K59317601_INK-128_PC3_24_h_1.11_um
Species: Homo sapiens
Database: Harmonizome dataset LINCS L1000 CMAP Signatures of Differentially Expressed Genes for Small Molecules
Set type: small molecule perturbation
Association: gene-small molecule associations by differential expression of gene following small molecule perturbation
Measurement: gene expression by L1000 assay

Increased expression (87):
- 1060P11.3
- ADGRG6 (adhesion G protein-coupled receptor G6)
- AP2A2 (adaptor related protein complex 2 subunit alpha 2)
- AREG (amphiregulin)
- ATP9A (ATPase phospholipid transporting 9A)
- AZU1 (azurocidin 1)
- BTG1 (BTG anti-proliferation factor 1)
- CCN1 (cellular communication network factor 1)
- CCN2 (cellular communication network factor 2)
- CDH11 (cadherin 11)
- CDK19 (cyclin dependent kinase 19)
- CEACAM6 (CEA cell adhesion molecule 6)
- CHIC2 (cysteine rich hydrophobic domain 2)
- CPB1 (carboxypeptidase B1)
- CPM (carboxypeptidase M)
- CRIM1 (cysteine rich transmembrane BMP regulator 1)
- CTSB (cathepsin B)
- DACH1 (dachshund family transcription factor 1)
- DKK3 (dickkopf Wnt signaling pathway inhibitor 3)
- EFNA1 (ephrin A1)
- FCGBP (Fc gamma binding protein)
- FEZ1 (fasciculation and elongation protein zeta 1)
- GABRP (gamma-aminobutyric acid type A receptor subunit pi)
- GPNMB (glycoprotein nmb)
- GRN (granulin precursor)
- GSN (gelsolin)
- HLA-B (major histocompatibility complex, class I, B)
- HLA-E (major histocompatibility complex, class I, E)
- IDS (iduronate 2-sulfatase)
- IFNGR1 (interferon gamma receptor 1)
- IL6ST (interleukin 6 cytokine family signal transducer)
- IRF9 (interferon regulatory factor 9)
- IRS2 (insulin receptor substrate 2)
- ITGB5 (integrin subunit beta 5)
- JAG1 (jagged canonical Notch ligand 1)
- KRT18 (keratin 18)
- KRT19 (keratin 19)
- LAMA3 (laminin subunit alpha 3)
- LAPTM4B (lysosomal protein transmembrane 4 beta)
- LGALS3 (galectin 3)
- LIMCH1 (LIM and calponin homology domains 1)
- MAFF (MAF bZIP transcription factor F)
- MAGEA3 (MAGE family member A3)
- MCOLN1 (mucolipin TRP cation channel 1)
- MEIS1 (Meis homeobox 1)
- MET (MET proto-oncogene, receptor tyrosine kinase)
- MXRA7 (matrix remodeling associated 7)
- NPC1 (NPC intracellular cholesterol transporter 1)
- NR2F1 (nuclear receptor subfamily 2 group F member 1)
- OLFM4 (olfactomedin 4)
- ORM1 (orosomucoid 1)
- PAMR1 (peptidase domain containing associated with muscle regeneration 1)
- PBXIP1 (PBX homeobox interacting protein 1)
- PCOLCE (procollagen C-endopeptidase enhancer)
- PDCD4 (programmed cell death 4)
- PDGFRA (platelet derived growth factor receptor alpha)
- PER1 (period circadian regulator 1)
- PLCB4 (phospholipase C beta 4)
- PLLP (plasmolipin)
- PPP2R5E (protein phosphatase 2 regulatory subunit B'epsilon)
- PRSS23 (serine protease 23)
- PTN (pleiotrophin)
- S100P (S100 calcium binding protein P)
- SAT1 (spermidine/spermine N1-acetyltransferase 1)
- SCGB1D2 (secretoglobin family 1D member 2)
- SELENOP (selenoprotein P)
- SERINC3 (serine incorporator 3)
- SERPINA1 (serpin family A member 1)
- SFRP1 (secreted frizzled related protein 1)
- SIK1 (salt inducible kinase 1)
- SIRT3 (sirtuin 3)
- SLC2A3 (solute carrier family 2 member 3)
- SOX9 (SRY-box transcription factor 9)
- SPON2 (spondin 2)
- SQSTM1 (sequestosome 1)
- TBX3 (T-box transcription factor 3)
- TFAP2A (transcription factor AP-2 alpha)
- TIMP3 (TIMP metallopeptidase inhibitor 3)
- TM4SF1 (transmembrane 4 L six family member 1)
- TNS3 (tensin 3)
- TPP1 (tripeptidyl peptidase 1)
- TSPAN1 (tetraspanin 1)
- UTP14A (UTP14A small subunit processome component)
- VAT1 (vesicle amine transport 1)
- VIM (vimentin)
- VNN1 (vanin 1)
- ZBTB16 (zinc finger and BTB domain containing 16)

Decreased expression (54):
AK4, AP1S2, ASF1B, BNIP3, CA12, CD24, CD320, CDC25A, CDC6, CDC7, CMC2, CXCL9, CYTL1, DTL, ECI2, EZH2, FABP5, FGL2, GCH1, GINS1, GINS2, GPI, GPR88, GYG1, ICMT,
IFRD2, KLK11, KRT10, KRT14, KRT16, LMNB1, MLLT11, MYCBP, NDUFAB1, PCLAF, PHGDH, PKIA, PLOD2, PNP, POLE2, PRKCH, PSMA3, RFC2, S100A2, S100A7, SAC3D1, SFN, SMC1A, SPRR1A, STRA13,
TMEM97, TMSB15A, UBE2C, UCHL3
